CPC016 ASC 24H-arctigenin-10.0
Homo sapiens, Enrichr library LINCS L1000 Chem Pert

Set type: genes differentially expressed after treatment with a drug or compound
Resource: https://clue.io/

Up-regulated or higher (70):
- ZNF83 (zinc finger protein 83)
- UBQLN2 (ubiquilin 2)
- PRL (prolactin)
- ZNF821 (zinc finger protein 821)
- BNC2 (basonuclin zinc finger protein 2)
- CEP97 (centrosomal protein 97)
- MCFD2 (multiple coagulation factor deficiency 2, ER cargo receptor complex subunit)
- HEBP1 (heme binding protein 1)
- HMGN2 (high mobility group nucleosomal binding domain 2)
- MDN1 (midasin AAA ATPase 1)
- IL16 (interleukin 16)
- ASB4 (ankyrin repeat and SOCS box containing 4)
- RAD51C (RAD51 paralog C)
- PGGHG (protein-glucosylgalactosylhydroxylysine glucosidase)
- CEP290 (centrosomal protein 290)
- E2F2 (E2F transcription factor 2)
- NRTN (neurturin)
- ZWILCH (zwilch kinetochore protein)
- IGLV6-57 (immunoglobulin lambda variable 6-57)
- ZSCAN18 (zinc finger and SCAN domain containing 18)
- CCL25 (C-C motif chemokine ligand 25)
- DAXX (death domain associated protein)
- TBC1D1 (TBC1 domain family member 1)
- LHX1 (LIM homeobox 1)
- NPAS2 (neuronal PAS domain protein 2)
- GLP2R (glucagon like peptide 2 receptor)
- HIC2 (HIC ZBTB transcriptional repressor 2)
- NPBWR2 (neuropeptides B and W receptor 2)
- NR2F6 (nuclear receptor subfamily 2 group F member 6)
- ST3GAL6 (ST3 beta-galactoside alpha-2,3-sialyltransferase 6)
- IL6ST (interleukin 6 cytokine family signal transducer)
- ANP32A (acidic nuclear phosphoprotein 32 family member A)
- ARHGAP28 (Rho GTPase activating protein 28)
- ZSCAN5A (zinc finger and SCAN domain containing 5A)
- IFNGR1 (interferon gamma receptor 1)
- CCND2 (cyclin D2)
- CAPZA2 (capping actin protein of muscle Z-line subunit alpha 2)
- EPS8 (EGFR pathway substrate 8, signaling adaptor)
- PNLIPRP2 (pancreatic lipase related protein 2 (gene/pseudogene))
- MYO1F (myosin IF)
- PRR14 (proline rich 14)
- IGHM (immunoglobulin heavy constant mu)
- ZSCAN2 (zinc finger and SCAN domain containing 2)
- PTPN6 (protein tyrosine phosphatase non-receptor type 6)
- CCHCR1 (coiled-coil alpha-helical rod protein 1)
- NRSN2 (neurensin 2)
- RARB (retinoic acid receptor beta)
- DNAI2 (dynein axonemal intermediate chain 2)
- PACRG (parkin coregulated)
- FN1 (fibronectin 1)
- DHX9 (DExH-box helicase 9)
- BAX (BCL2 associated X, apoptosis regulator)
- FOXJ3 (forkhead box J3)
- FRMPD1 (FERM and PDZ domain containing 1)
- TG (thyroglobulin)
- SNTB2 (syntrophin beta 2)
- ADRA1A (adrenoceptor alpha 1A)
- DNASE1L1 (deoxyribonuclease 1 like 1)
- IPO7 (importin 7)
- AQP1 (aquaporin 1 (Colton blood group))
- UGDH (UDP-glucose 6-dehydrogenase)
- DIPK2B (divergent protein kinase domain 2B)
- IGKC (immunoglobulin kappa constant)
- ASXL2 (ASXL transcriptional regulator 2)
- ZSWIM1 (zinc finger SWIM-type containing 1)
- TRIB3 (tribbles pseudokinase 3)
- DCSTAMP (dendrocyte expressed seven transmembrane protein)
- LARP1 (La ribonucleoprotein 1, translational regulator)
- MROH9 (maestro heat like repeat family member 9)
- CCL19 (C-C motif chemokine ligand 19)

Down-regulated or lower (74):
NUP188, GFPT1, LOX, BHLHE40, HCG4B, RFC2, FOXO4, CREBBP, APEX1, MAPK9, PTPRC, ATN1, TMCO1, TDRD3, STX4, BMP4, B4GALT1, RHOV, GRB7, PPIL2, NALF2, WASF3, CACNA1I, CCL5, KRT31,
COX7C, WASHC4, IKBKE, DPT, DUSP4, FOS, DOCK6, FEV, ATF4, CACNB1, LAMP5, DRAM1, NGRN, HESX1, CEP164, HRH3, CHD7, DBI, ADSS2, CCND3, PRAF2, CSF2RA, EHMT1, ZC3H7B, NUP133,
LINC01565, HGFAC, OLFML2B, ECHDC2, FOLH1, DNAH3, NPR1, TMEM109, ITCH, BLOC1S1, ATXN7L1, HOXA10, GHR, INPP1, CASP2, PCLAF, ABCG1, CSTF1, RB1, TSC22D3, ADCY9, ERG, FTSJ1, AOX1
